Organism: Homo sapiens
Source: Enrichr library LINCS L1000 Chem Pert
Set type: genes differentially expressed after treatment with a drug or compound
Resource: https://clue.io/

Up-regulated or higher (37):
- ACAA2 (acetyl-CoA acyltransferase 2)
- ADAM17 (ADAM metallopeptidase domain 17)
- ARID4B (AT-rich interaction domain 4B)
- ASB4 (ankyrin repeat and SOCS box containing 4)
- ATP6V0A1 (ATPase H+ transporting V0 subunit a1)
- CD40 (CD40 molecule)
- CHAC1 (ChaC glutathione specific gamma-glutamylcyclotransferase 1)
- CHIC2 (cysteine rich hydrophobic domain 2)
- CLOCK (clock circadian regulator)
- COPZ1 (coat protein complex I subunit zeta 1)
- CYLD (CYLD lysine 63 deubiquitinase)
- DBP (D-box binding PAR bZIP transcription factor)
- EFNB2 (ephrin B2)
- FBXO7 (F-box protein 7)
- FSD1 (fibronectin type III and SPRY domain containing 1)
- GLRA2 (glycine receptor alpha 2)
- GPAA1 (glycosylphosphatidylinositol anchor attachment 1)
- GPD2 (glycerol-3-phosphate dehydrogenase 2)
- GRIN1 (glutamate ionotropic receptor NMDA type subunit 1)
- HIC2 (HIC ZBTB transcriptional repressor 2)
- HNRNPH2 (heterogeneous nuclear ribonucleoprotein H2)
- IGF1R (insulin like growth factor 1 receptor)
- IL16 (interleukin 16)
- INTS9 (integrator complex subunit 9)
- KCNK5 (potassium two pore domain channel subfamily K member 5)
- KLHL9 (kelch like family member 9)
- LILRA6 (leukocyte immunoglobulin like receptor A6)
- MSX1 (msh homeobox 1)
- NCR1 (natural cytotoxicity triggering receptor 1)
- PGAM1 (phosphoglycerate mutase 1)
- PIP4K2A (phosphatidylinositol-5-phosphate 4-kinase type 2 alpha)
- POLR2I (RNA polymerase II subunit I)
- SGF29 (SAGA complex associated factor 29)
- TAFAZZIN (tafazzin, phospholipid-lysophospholipid transacylase)
- TCP10L (t-complex 10 like)
- TNFAIP8 (TNF alpha induced protein 8)
- WASHC3 (WASH complex subunit 3)

Down-regulated or lower (28):
JADE2, IPO13, DOCK6, DNAJC6, ARL6IP4, ACYP2, PRY, ZYX, DHRS2, AKR1C1, NRG1, NPM3, EML3, KAT7, ZNF783, PTGDR, ASS1, CDC14A, PRB1, ZSCAN12, KDM3A, ZNHIT2, MFNG, OR10J1, NPM1,
KHDRBS3, DBH, FGA

Set: CPC009 MCF7 6H-BRD-K34495954-10.0
